Bisphenol A-610 mg/kg in Corn Oil-Rat-Liver-0.25d
Rattus norvegicus, Enrichr library DrugMatrix

Set type: genes differentially expressed in rat or human cells and tissues after a compound
Resource: https://ntp.niehs.nih.gov/drugmatrix/

Up-regulated or higher (299):
Use1, Selenof, Pfdn5, Atp5po, Nit2, Asgr2, Ipo7, Nipsnap1, Dpyd, Akr1d1, Gnb1, Cisd1, Sult1a1, Idi1, Rack1, Eif4a1, Proc, Hacl1, Rdh11, Pbld1, Ubl3, RGD1563521, Sc5d, Ppp1r3c, Ctsc,
Ldlr, Ube2z, Alad, Epcam, As3mt, Rnf139, Ppa1, Gnmt, Psmd3, Retsat, Rps15, Bri3, Aldh3a2, Hspe1, Ythdf3, Sptbn1, Esd, LOC679725, Araf, Npc2, Akr7a3, Bsg, Fkbp11, Selenow, Plin3,
RGD1565157, Hprt1, Rpl32, Nupr1, Acaa1b, Rps17, Sar1b, Klkb1, Smim14, Uox, Tfrc, Mrpl18, Kdelr1, Erlin1, Ftcd, Itih4, Eif2s2, Rbp1, Mtch2, Retreg1, Creg1, Lamtor1, Akr1c14, Atp5pb, Pdia5,
Hbs1l, Tmem126a, Eif4ebp1, Jtb, C1qc, Usp5, C1h11orf58, Bzw1, Degs1, Grpel1, Eif2s1, Pnrc2, Src, Hmgcr, Ephx2, Cops9, Stard10, Atp5mc1, Trappc6a, Psmb7, Mrpl9, Gdi2, Ppp2r1b, Baat, Tat,
Gdf15, Urah, Eif3h, Amacr, Rpl29, Gys2, Spcs3, Zfp354a, Reep6, G0s2, Tgoln2, Btf3, Ugt2b15, Samm50, Stap2, Pmvk, F5, Cdc50a, Kdelr2, Rps10, C18h18orf32, Ca5a, Rps19, Gck, Clk4,
Atp5f1d, A2m, Tnfrsf9, Rpsa, Itih3, Bet1, Psma5, Rheb, Csad, Cdh1, Ppp1cc, Usp3, Cpt1a, Msmo1, Fmo5, Enpp2, Nedd8, Icam1, Rpl10a, Ahcy, Timm13, Ppcs, Pacsin3, Stbd1, Nme2,
Atp1b1, Mtss1, Pnpla2, Cyp2c22, Cox7b, Vmp1, Sult2a1, Rps3a, Sephs2, Nap1l4, Mcee, LOC120101643, C9, Usp33, Serpind1, Klf9, Nedd4, Jade1, UGT1A6, Stat2, Osbpl9, Farsb, Naxe, Apoe, Uqcrh,
Gabarap, Acsm2, Pnp, Tmem256, Ldha, Rpl12, Swi5, Eci3, Dnaja2, Cebpa, Orm1, Tmed7, Naxd, Acly, Slc25a33, Acad8, Gc, Nr1i2, Sdhd, Polg2, Erp29, Ung, Tmem14c, Glul, Cyp3a23-3a1,
Slc37a4, Timm10, P4hb, Slc38a3, Cd302, Mrps16, Gk, Vps29, Isyna1, Kcnk1, Ran, Echs1, Pawr, Chpt1, Csde1, Sec11a, Ak3, Pold4, Marchf6, Mtarc2, Ntmt1, Adh1c, Gclc, Lars1, Cavin3,
Uso1, Hspb8, Pxmp4, HSD3B, Chchd3, Mat1a, Mterf4, Pah, Dgat2, Manf, Gjb1, Churc1, Sdf2l1, Atp5mc2, Nr0b2, Vdac3, Atp6v1h, Amfr, Mpst, Wdr12, Pts, Psme4, Rdh16, Slc2a2, Iars1,
Col18a1, Hsd17b2, Xylb, Acsl4, Tmem176a, Cmbl, Cyp3a18, Pfdn1, Hspa8, Msrb1, Abhd14b, Etf1, Fth1, Selenop, Copb2, Bckdhb, Ivns1abp, Pon1, Pigr, C5l1, Emc3, Nsdhl, Acaa2, Lamp1, Ndufb8,
Glyatl2, Rmnd5a, Tmem97, Hoga1, Tmed2, Tpt1, Hcfc1r1, Arg1, Lsr, Aspg, Rcl1, Apoa1, Ppif, Timm8a1, Hpn, Tor1a, Herpud1, Cpn1, Mvd, Txndc12, Atp5mc3, Asns, Pgam1, Tsku

Down-regulated or lower (301):
Zfand6 Serpini2 Kcna2 Pmpca Acsl1 Cideb Glod5 Fbxw5 G6pd Tram1 Ddc Wbp1l Bkgd Apcs Mrps5 SULT1C1 Alb Map2k5 Hrg Mbl1 Xirp1 C13h1orf115 Ppdpf Ces1c Cp
Apoa2 C8b Dapk1 Sf3b2 Cpb2 Mfn2 Prdx4 Zfp36l1 Acp2 Acyp1 Alas2 Fads2 Psmb3 Mrfap1 LOC302085 Dpp4 Bmp1 Isca2 Capn15 Fahd2a Hal Txn1 Cxcl12 Katnbl1 S100b
Eif5 Dusp2 Rrp7a Ywhah Sod2 Lage3 Mxd4 Lipc Tyrobp Mst1 Upb1 Ppm1f Cyp2e1 C1s Perp Sypl1 Slco2b1 Dus1l Cyp1a2 Adtrp Kank1 Psme1 RGD1561181 Uqcc2 Anapc11
Tmbim6 Crot Echdc2 Scp2 Cpq Ceacam1 Bcap31 Ccl6 Dynlt3 Pyroxd2 Osgin1 Azgp1 Fbxo9 Pgap6 Nrep Ctsh Xpo7 Shmt2 LOC685548 Prdx1 Gucy1b2 S100a16 Hp Fgb Cyp51
Pgk1 Mpc1 Abtb2 C4bpa Slc27a2 Sdc2 St3gal6 Rpl23 Lhfpl3 Ivd Adh4 Gda Stac3 Adra2b Srd5a1 Eef2 Tollip Nptxr Abcc6 Cdo1 Ccng1 Vtn Pck1 Grhpr Slc22a18
Adora3 Faap24 Mrps7 Ephx1 Serpina3n Ca3 Ei24 Sdhb Tubb4b Dars1 Wfdc2 Tsc22d1 Popdc2 Avpr1a Sert1 Sigmar1 Fads1 Acox2 Golga7 Nt5e Plbd1 Apoc1 RGD1564906 Peli1 Pacc1
Plg Asgr1 Kynu Lamp2 Apoa5 Gstm1 Gsta3 Acadl Cyb5a Cfi Serping1 Ang Carhsp1 Ghdc Ces1e Etfb Park7 Asic3 Lhpp Sult1e1 Macrod1 F10 Ugdh Psmc2 C3 Pecr
Tacr1 Tspan31 Rpl18 Vps51 Gckr Oaf Abat Aadac Prpsap2 Otc Pemt Tsen34 Slc7a7 Rnase4 Dnpep Cdc42 Slpi Hypk Papss1 Mgmt Fabp7 Rnls Psma6 Plpp3 Anp32a
Hao2 Cyp4f6 Hhex Gstt3 Nipsnap3a Anapc5 Uqcrc2 Ppp4r3a Gsta2 Ndufa3 Cyp2c11 Ctsf Ip6k1 Rps20 Slc25a25 Prph Enpp3 Dhtkd1 Pkig Rarres2 Hmga2 Ier2 Ibsp Lman1 Aifm1
Dlc1 Nr1h3 Sparc Vrk3 Pdia4 Txnip Atp5f1a Smad5 Banf1 Mgat4b Rpl39 Fzd5 Clta Akap4 Psma4 Arhgef19 Hadhb Mgat3 Rexo2 Snx3 Cd74 Psme2 Gamt Cyp2c6 Tmem205
G6pc1 Rai14 Masp2 Fetub Fcna Plau Spon2 Ldhal1 Sdf4 Rbm8a Hspa5 Slc10a1 Rnf10 Stmn1 Pgrmc1 Abhd2 Fabp1 Mtarc1 Slc25a30 Ammecr1l Tnfsf12 Chmp5 Chst10 Gbe1 Ndufb10
Lcat Cxxc5 Tnf Pklr Pnrc1 Cth Scn4a Akr1a1 Hspb3 Slc16a1 Cyp7a1 Pdia3 Atp5f1c Depp1 Atp6ap2 Mif Nfe2l2 Papss2 Plekhb1 Cyp2f4 Clu Hadh Tmem150a Pabir1 Cops4
